Organism: Homo sapiens
Source: Harmonizome dataset CMAP Signatures of Differentially Expressed Genes for Small Molecules
Set type: small molecule perturbation
Association: gene-small molecule associations by differential expression of gene following small molecule perturbation
Measurement: gene expression by microarray

Increased expression (97):
ADD3, ADGRB2, ADM, AHNAK2, ALCAM, ANG, APLP1, ARMCX2, BMP7, BTN2A2, CDA, CEP112, CLCN4, CLGN, CORO1A, CSRP2, CXADR, CXCR4, CYP26B1, DHRS2, DLX2, DNAJC12, EFNA3, EFNB3, ELOVL4,
EMP1, FN1, FSCN1, FYN, GABARAPL1, GLRX, GNAZ, GRK5, HSD17B11, IFIT1, IL18, ITM2C, KCNB1, KIF5C, LRP12, LRRC49, MAN1C1, MAOA, MAP1A, MAP1B, MLF1, MLLT11, MMD, MPP2, MTSS1,
NIPAL3, NMNAT2, NR4A2, NR4A3, NRTN, OTULINL, PADI3, PBXIP1, PDE4DIP, PDGFC, PIK3CD, PML, PPARD, PRPH, PSMB9, RAB29, RAI2, RASGRP2, REEP1, RGCC, RNASE4, RUNDC3B, SELENOP, SERPINB5, SERPINB9,
SERPINI1, SH3GL3, SHFL, SLC17A7, SLC1A1, SLC30A3, SLCO4C1, ST3GAL5, STAT4, STON1, SYNE3, TBXA2R, TFEB, TNIK, TTC33, TTLL7, ULBP2, VWA5A, WHRN, ZBTB18, ZDHHC11, ZNF204P

Decreased expression (100):
AKAP8 AKR1B1 AP5S1 ARFGAP2 ARHGEF1 ARHGEF16 ASPSCR1 AXIN1 BRD9 BRINP3 CASD1 CBFA2T3 CBX8 CCDC71 CDK3 CHRM3 CHRNA6 CYP17A1 CYP20A1 DDX31 DEAF1 DELE1 DPY19L1P1 ECHDC2 ESRP2
FAAP24 FAM30A FJX1 FKBP10 FOXC1 GPR27 GPR87 GSAP HIRIP3 HTR1E HYI IL12RB1 INHBB IRX5 JADE2 KAT2A KDM8 KEAP1 KMT5B KRT15 LANCL2 LINC00115 LMNB1 LRRC61 LY6G5C
MCM9 MEPCE METTL1 METTL8 MRM1 MYC NALF1 NSMAF NUDT15 OPA3 PDZK1 PP14571 QSER1 RASGRP1 RBM23 RFNG RIPK1 RNF220 SARS2 SFMBT1 SMARCB1 SMG9 SMYD5 SNHG20 SNHG3
SOAT2 SPOUT1 SPR STAG1 STC2 TFAP4 TMEM39B TSC22D4 UBTF UBXN8 USE1 UTP20 VPS39 VPS9D1 WARS2 WDR4 WDR62 WDR74 YJU2 ZBTB3 ZNF134 ZNF408 ZNF692 ZNF76 ZNF787

Gene list: rifabutin-3873
